Organism: Homo sapiens
Source: Enrichr library RNAseq Automatic GEO Signatures Human
Set type: genes differentially expressed between conditions of a GEO RNA-seq study

Up-regulated or higher (250):
ABCG1, AC013461.1, AC024560.3, AC093616.4, AC125232.1, ACSL1, AGO4, AKT3, AL078584.1, ANGPT1, ANO4, ANO6, AOC1, APAF1, APOBEC3D, APOBEC3F, APOBEC3G, APOL3, ARAP2, ARHGAP18, ARHGAP19, ARID5B, ASPM, ATP11B, ATP8A1,
ATP8B3, AUTS2, BAMBI, BASP1, BBX, BCAM, BCL11A, BCL9L, BEND4, BEND5, BMI1, BMP7, BMPR2, BOLA2B, BRD3, BRWD1, BRWD3, BTN2A2, BTN3A1, BTN3A2, BTN3A3, C3orf52, CA2, CA9, CAMK2D,
CARD10, CASK, CCDC141, CCDC50, CCSER2, CD38, CD96, CDK16, CEP170, CEP192, CHST15, CILK1, CLIP2, COL6A2, CRMP1, CRYBG3, CTB-133G6.1, CYS1, DCP2, DEK, DENND1B, DISP3, DYRK2, EDEM3, EHMT1,
ELF1, ELK3, EME1, EML4, ENPP2, EPB41, ERMP1, ERO1B, EVI2B, FAM78A, FCGBP, FGD4, FGF9, FKBP5, FMNL3, FMR1, FNBP1, FNBP1L, FZD4, GALNT3, GBP1, GCNT1, GCSAM, GFI1B, GGT7,
GNLY, GPR155, HAPLN3, HCG27, HECA, HELB, IDH1, IL1RAP, IL32, IL4R, IRF1, IRF9, ITPR2, IVNS1ABP, JARID2, KDM1B, KDM7A, KIF13A, KIF3C, KLF12, KLHL5, LAMC1, LBH, LDLRAD4, LGR4,
LIMS1, LPIN1, LRIG1, LRRC38, LRRC8C, LY75, MAML2, MAP2K6, MARCHF3, MAST3, MAST4, MBOAT1, MBOAT2, MBP, MFSD6, MME, MPP2, MSH5, MTM1, N4BP3, NFIA, NFXL1, NIBAN2, NIN, NIPA1,
NXPE3, OAS2, OGFRL1, OLFM1, OTOF, OTULINL, P2RX7, PAIP2B, PAN3, PANK3, PARP12, PARP14, PBX4, PCGF5, PDK3, PHF19, PIGS, PIK3C2A, PIP4K2A, PITPNC1, PLCXD1, PLEK, PLEKHA2, PLXNC1, PLXND1,
PRDM5, PREX1, PRR14L, PRRC2B, PTGS1, PUM3, RAB27A, RAB31, RAPGEF1, RASSF2, RASSF6, RBPJ, RESF1, REST, RFC1, RGS9, RNF168, RUMY3, RUMY4, RXRA, S1PR1, SCAI, SCN3A, SDHAP1, SELENON,
SERPINB9, SERPINE2, SERTAD2, SFXN3, SH3BP5, SH3GLB2, SLC23A1, SLC5A3, SLC6A18, SLFN5, SLITRK2, SLX1A, SMAGP, SMARCA2, SORT1, SPATA13, SPINK2, SPON2, SPRY1, SPTAN1, SRGAP2B, SSH2, STAT5A, STK17B, SULF2,
TERT, TET1, TIPARP, TLE1, TMEM245, TMEM63A, TNIK, TOX2, TP63, TSC1, TSPAN9, TUBBP5, TUT4, UBXN7, VPREB1, WWC3, YEATS2, ZBTB10, ZBTB18, ZBTB34, ZBTB43, ZNF292, ZNF484, ZNF652, ZNF92

Down-regulated or lower (250):
ABHD14A, ACTA2, ADAP1, ADGRA2, AEN, AGK, AKAP6, AMACR, ANKRD46, ANXA5, APOBEC3H, ARHGAP15, ARHGAP25, ARHGAP9, ARHGEF6, ARL11, ASS1, ASTN1, ATF5, ATOX1, ATP6V0E1, ATP6V0E2, BAX, BCAN, BLK,
BNC2, BSCL2, BTK, C12orf57, CBFA2T3, CCL3, CCL3L1, CCL3L3, CCL4L2, CCND2, CCR10, CD109, CD3E, CD4, CD48, CD70, CD74, CDKN1A, CERK, CES3, CFAP68, CH17-8C20.5, CHI3L2, CHPF2, CHST4,
CKMT1A, CKMT1B, CLGN, CLIC2, CLPTM1L, CMBL, CMTM7, CNGB3, CNTNAP1, COL4A5, COL9A2, CPS1, CSMD1, CTSZ, CYB561, DCP1B, DDB2, DDN, DHRS2, DMAC1, DNAJC12, DNAJC30, DOCK2, DOCK8, DPEP3,
DPH3, DUSP4, EDA2R, EFR3B, ENTPD1, EVPL, FAIM, FAM167A, FAM78B, FAS, FDXR, FGFR1, FGR, FIS1, FSTL4, FTL, GDF15, GGACT, GIMAP8, GJA3, GLMP, GPRC5D, GPX1, GSTO2, H2BC12,
H2BC12L, HBE1, HBG2, HEG1, HERPUD1, HID1, HLA-DMA, HLA-DPA1, HLA-DPB1, HLA-DRA, HLA-DRB1, HLA-DRB3, HVCN1, IER5, IFI30, IGHA1, IGHA2, IGKC, IGKV3-20, IGKV3D-20, IGLC1, JAGN1, JCHAIN, JTB, JUP,
KCNK1, KIFAP3, KRCC1, KRT10, KRT10-AS1, KRT8, KRTCAP2, LAPTM5, LIN28B, LMNA, LOXL4, LPCAT1, LPCAT2, LRRC14B, LTA, LY96, LZTFL1, MAGEA10, MAGEA9B, MAGEC1, MDM2, MGAT3, MGST1, MRPL1, NCAM1,
NDRG4, NIPAL2, NLRP11, NLRP5, NPM2, NRP2, P3H3, PARVG, PCDH18, PHACTR1, PHLDA3, PIGM, PKHD1L1, PLEKHH3, PLK3, PLPPR2, PMVK, PREB, PRKAG3, PRRT3, PSKH1, PSMB4, PTP4A3, QNG1, R3HCC1,
RASA3, RASA4B, RBM3, REEP2, RENBP, RFLNB, RHOD, RP11-1281K21.1, RP11-330H6.5, RP11-611O2.3, RP11-761N21.2, RPL22L1, RPS19, RPS27L, S100A11, SARM1, SDC1, SEC11C, SEC16B, SEC31A, SELENOK, SELENOS, SERINC5, SERPINB8, SESN2,
SH2B2, SH2D2A, SIT1, SLAMF7, SLC12A7, SLC25A20, SMOC1, SOX5, SPOCK2, SSX2, SSX2B, SSX4, SSX4B, SSX5, SSX6P, ST7, SYNGR1, SYNGR2, SYT11, TCEAL9, TLR7, TM7SF3, TMA7, TMCO1, TMEM144,
TMEM198, TMEM208, TMEM52, TMEM70, TNFRSF10B, TNFRSF17, TNFSF9, TOMM7, TP73, TRIAP1, TRIM44, TRIP6, TRPM6, TRPS1, TSPAN13, TTC22, TUBB3, UPRT, WNT10B, XPC, ZMAT3, ZNF197, ZNF302, ZNF577, ZNF649

Set: Hierarchy Mono Bi-Allelic Fitness GSE132340 1
Study: GSE132340
